Organism: Homo sapiens
Source: Harmonizome dataset CM4AI KOLF21J CRISPRi Gene Perturbation Atlas
Set type: gene perturbation
Association: gene-gene perturbation associations by differential expression of gene A following perturbation of gene B
Measurement: gene expression by RNA-seq

Increased expression (261):
CSP2, CDC20B, GJB1, IL6ST-DT, ADRA1A, TTC9B, SLC28A1, CNGB3, CRTAC1, ANKRD31, RTBDN, RASA4B, EPHX4, GABRR3, RHCG, CERS3, S100A2, ALAS2, BHMT, TCP11L2, TXLNB, MORC1, MICAL2, GIP, LRRN4,
NOXRED1, TMEM121, TBX15, PLEK, OR10A2, HGD, CELF6, ADRB2, ZEB2, PRELP, RXFP1, CD1D, CYP2A13, SGPP2, DSG3, UBA7, KCNE2, CRP, CPB2, MROH6, DPPA3, C8orf74, SHD, IDUA, SLC44A4,
C9orf152, RPL3L, BMP8A, ASB14, MID2, SCNN1G, MUSK, CIITA, ADAD2, SLC39A2, ABCG5, ZNF556, RASSF6, ALB, DEFB109B, POM121L2, CYP2C8, C1QTNF9B, TMPRSS4, BLM, MASP2, WDR64, TMEM40, CYP2F1, MAGIX,
SCEL, AVPR1B, PNMA8C, SPAAR, MUCL3, TERB1, AJM1, PIERCE2, CBLIF, GUCY1A1, PYCR3, PCDHGA9, PARVG, UBE2QL1, CLVS1, ZNF280A, OR1F1, RHOXF2, KLHL31, PCDHA7, OR2A2, DDX43, SLC22A14, P2RY2, KLHL35,
CLIP4, MEOX1, LRRN4CL, HCFC2, GDF5, TAS1R1, PGLYRP1, CCR9, HAPLN2, LRIT3, TMEM236, CD79A, ZNF582, ETV2, ZMYND15, NXNL1, CEBPA, UBQLNL, DQX1, ETNPPL, AQP5, DPRX, PTGIR, LRRIQ3, OLFML1,
TMEM201, LCNL1, DYDC1, ZNF471, COL11A2, LRRC36, PCDHGB4, RPA4, CCDC158, LRRC43, HBE1, ERICH6, RAD21L1, GRIN1, SH2D4B, CPA2, PRSS37, ZIM2, CTSO, OR4D1, PGR, CLEC4A, RAB27B, LOXHD1, NMBR,
PCSK4, DRC7, SYNGR4, B4GALNT1, IRGM, SNX31, CCDC27, MROH9, CTSS, SIAH3, SLCO2B1, ITGA11, SPEF1, ABCB1, ARL13A, GSDMA, TRAM1L1, LEP, SMCO1, CD226, PSORS1C1, ALDH1A2, CLEC2B, RP1, POTEE,
LCP1, ANGPTL3, EIF3CL, TRPM2, ZBED6, TLDC2, DDX4, NR4A3, TMIGD3, MPP4, SPAG8, NRGN, ALOX5AP, TBC1D21, SLC24A5, EVPL, PDZD7, TMEM276, CACNA1A, USP6NL, SLITRK4, CFAP90, PRR19, TRAF6, PPM1E,
NPIPB4, LMO2, VSTM2A, KMO, ANKRD12, ANKRD13B, STKLD1, CHRNE, FBXO28, LPAR6, CAPN11, IKBKE, TAF3, ARHGAP5, CRPPA, ORMDL1, XRN1, DENND11, COL24A1, TCEAL4, H1-0, HLA-DMA, SNRPF, CUL1, MAP3K2,
NBDY, HNRNPH2, DECR1, TRIB2, ALMS1, GRB2, UCK1, KIAA1191, EIF5B, WDR59, PPP2R2D, DENND4C, PEX1, PRMT3, PRPF38B, MCCC1, BNIP2, CCT6A, SERPINI1, PEX14, POU3F1, DOCK3, FOXK1, CDK7, PRPS2,
PRKDC, CALCR, METTL4, CNOT6, YTHDF2, JARID2, TMEM192, AAK1, AEBP1, GLRX3, MUTYH

Decreased expression (126):
- ATP10A (ATPase phospholipid transporting 10A (putative))
- CCDC28B (coiled-coil domain containing 28B)
- CSRP1 (cysteine and glycine rich protein 1)
- HNMT (histamine N-methyltransferase)
- NUP98 (nucleoporin 98 and 96 precursor)
- MSANTD7 (Myb/SANT DNA binding domain containing 7)
- MTDH (metadherin)
- PRKD3 (protein kinase D3)
- TTC23L (tetratricopeptide repeat domain 23 like)
- IPCEF1 (interaction protein for cytohesin exchange factors 1)
- ADCY7 (adenylate cyclase 7)
- TMC4 (transmembrane channel like 4)
- CHP2 (calcineurin like EF-hand protein 2)
- FKBP9 (FKBP prolyl isomerase 9)
- FAM124B (family with sequence similarity 124 member B)
- TRIM68 (tripartite motif containing 68)
- SNX24 (sorting nexin 24)
- CTBS (chitobiase)
- ZNF75D (zinc finger protein 75D)
- SPDYE5 (speedy/RINGO cell cycle regulator family member E5)
- PNMA6A (PNMA family member 6A)
- GPR78 (G protein-coupled receptor 78)
- GPRASP1 (G protein-coupled receptor associated sorting protein 1)
- C7orf78 (chromosome 7 open reading frame 78)
- SLC1A2 (solute carrier family 1 member 2)
- POU5F2 (POU domain class 5, transcription factor 2)
- ADH6 (alcohol dehydrogenase 6 (class V))
- DIO1 (iodothyronine deiodinase 1)
- BBS5 (Bardet-Biedl syndrome 5)
- APOLD1 (apolipoprotein L domain containing 1)
- MEP1B (meprin A subunit beta)
- MPPED1 (metallophosphoesterase domain containing 1)
- ALK (ALK receptor tyrosine kinase)
- MVP (major vault protein)
- C1QTNF2 (C1q and TNF related 2)
- TBX6 (T-box transcription factor 6)
- EMC10 (ER membrane protein complex subunit 10)
- CMKLR1 (chemerin chemokine-like receptor 1)
- MYH2 (myosin heavy chain 2)
- CXCR5 (C-X-C motif chemokine receptor 5)
- KLK6 (kallikrein related peptidase 6)
- PLCXD3 (phosphatidylinositol specific phospholipase C X domain containing 3)
- GABRA2 (gamma-aminobutyric acid type A receptor subunit alpha2)
- G0S2 (G0/G1 switch 2)
- NAT1 (N-acetyltransferase 1)
- HSPB2 (heat shock protein family B (small) member 2)
- NFIX (nuclear factor I X)
- CD177 (CD177 molecule)
- FZD9 (frizzled class receptor 9)
- B3GAT2 (beta-1,3-glucuronyltransferase 2)
- SLC25A34 (solute carrier family 25 member 34)
- H4C2 (H4 clustered histone 2)
- MED28 (mediator complex subunit 28)
- TSBP1 (testis expressed basic protein 1)
- ZNF717 (zinc finger protein 717)
- TRAP1 (TNF receptor associated protein 1)
- ATP6V1C2 (ATPase H+ transporting V1 subunit C2)
- PROS1 (protein S)
- SAMD4A (sterile alpha motif domain containing 4A)
- CARNMT1 (carnosine N-methyltransferase 1)
- UGT3A1 (UDP glycosyltransferase family 3 member A1)
- NATD1 (N-acetyltransferase domain containing 1)
- MUL1 (mitochondrial E3 ubiquitin protein ligase 1)
- DUSP5 (dual specificity phosphatase 5)
- DALRD3 (DALR anticodon binding domain containing 3)
- SH3D19 (SH3 domain containing 19)
- ZNF862 (zinc finger protein 862)
- NEK9 (NIMA related kinase 9)
- RAB3C (RAB3C, member RAS oncogene family)
- PFDN2 (prefoldin subunit 2)
- DNAH7 (dynein axonemal heavy chain 7)
- VGF (VGF nerve growth factor inducible)
- DNAJA1 (DnaJ heat shock protein family (Hsp40) member A1)
- LRSAM1 (leucine rich repeat and sterile alpha motif containing 1)
- SYS1 (SYS1 golgi trafficking protein)
- CDK18 (cyclin dependent kinase 18)
- ZNF677 (zinc finger protein 677)
- NXN (nucleoredoxin)
- TSPAN2 (tetraspanin 2)
- TUBB4A (tubulin beta 4A class IVa)
- CLC (Charcot-Leyden crystal galectin)
- PPP2R1A (protein phosphatase 2 scaffold subunit Aalpha)
- CDH13 (cadherin 13)
- CR1L (complement C3b/C4b receptor 1 like)
- ATR (ATR checkpoint kinase)
- MCMDC2 (minichromosome maintenance domain containing 2)
- BTN2A2 (butyrophilin subfamily 2 member A2)
- CC2D1B (coiled-coil and C2 domain containing 1B)
- SLC2A14 (solute carrier family 2 member 14)
- DOK1 (docking protein 1)
- WBP1L (WW domain binding protein 1 like)
- MRTO4 (MRT4 homolog, ribosome maturation factor)
- SLC5A3 (solute carrier family 5 member 3)
- NR3C1 (nuclear receptor subfamily 3 group C member 1)
- ANAPC5 (anaphase promoting complex subunit 5)
- FASTKD4 (FASTK mitochondrial RNA regulator 4)
- OBSL1 (obscurin like cytoskeletal adaptor 1)
- ELOVL1 (ELOVL fatty acid elongase 1)
- PARP4 (poly(ADP-ribose) polymerase family member 4)
- SORT1 (sortilin 1)
- MYEF2 (myelin expression factor 2)
- HPS1 (HPS1 biogenesis of lysosomal organelles complex 3 subunit 1)
- TMEM53 (transmembrane protein 53)
- RTL8A (retrotransposon Gag like 8A)
- C16orf95 (chromosome 16 open reading frame 95)
- ICA1 (islet cell autoantigen 1)
- AK6 (adenylate kinase 6)
- CREB5 (cAMP responsive element binding protein 5)
- RTRAF (RNA transcription, translation and transport factor)
- ZNF135 (zinc finger protein 135)
- LRP12 (LDL receptor related protein 12)
- WRNIP1 (WRN helicase interacting protein 1)
- TRPM3 (transient receptor potential cation channel subfamily M member 3)
- SPINT1 (serine peptidase inhibitor, Kunitz type 1)
- HIBADH (3-hydroxyisobutyrate dehydrogenase)
- DHX9 (DExH-box helicase 9)
- VWC2 (von Willebrand factor C domain containing 2)
- APOLTP (apolipoprotein lipid transfer particle homolog)
- PTRH1 (peptidyl-tRNA hydrolase 1 homolog)
- HMGA2 (high mobility group AT-hook 2)
- SOCS2 (suppressor of cytokine signaling 2)
- ZBTB45 (zinc finger and BTB domain containing 45)
- C9orf78 (chromosome 9 open reading frame 78)
- RILP (Rab interacting lysosomal protein)
- CLTCL1 (clathrin heavy chain like 1)
- LIAT1 (ligand of ATE1)

Gene list: VDAC2
voltage-dependent anion channel 2. This gene encodes a member of the voltage-dependent anion channel pore-forming family of proteins that are considered the main pathway for metabolite diffusion across the mitochondrial outer membrane. The encoded protein is also thought to be involved in the mitochondrial apoptotic pathway via regulation of BCL2-antagonist/killer 1 protein activity. Pseudogenes have been identified on chromosomes 1, 2, 12 and 21, and alternative splicing results in multiple transcript variants. [provided by RefSeq, May 2010] (NCBI Entrez Gene Database, 7417)
